Set: CRCGN015_MCF10A.TP53.M_24H:A22
Species: Homo sapiens
Database: Harmonizome dataset Carcinogenome Chemical Perturbation Carcinogenicity Signatures
Description: (4-chloro-2-methylphenoxy)acetic acid 106.59 um perturbation at 24 h in MCF10A.TP53.M (Carcinogenome)
Set type: small molecule perturbation
Association: gene-small molecule perturbation associations by differential expression of gene following small molecule perturbation
Measurement: gene expression by L1000 assay

Increased expression (44):
- COMP (cartilage oligomeric matrix protein)
- LAGE3 (L antigen family member 3)
- MCOLN1 (mucolipin TRP cation channel 1)
- MELK (maternal embryonic leucine zipper kinase)
- PPP1R13B (protein phosphatase 1 regulatory subunit 13B)
- TBPL1 (TATA-box binding protein like 1)
- SH3BP5 (SH3 domain binding protein 5)
- CCDC85B (coiled-coil domain containing 85B)
- PDE2A (phosphodiesterase 2A)
- CEBPD (CCAAT enhancer binding protein delta)
- FCHO1 (FCH and mu domain containing endocytic adaptor 1)
- PNPLA6 (patatin like domain 6, lysophospholipase)
- CNRIP1 (cannabinoid receptor interacting protein 1)
- PPRC1 (PPARG related coactivator 1)
- APTX (aprataxin)
- LYVE1 (lymphatic vessel endothelial hyaluronan receptor 1)
- UCKL1 (uridine-cytidine kinase 1 like 1)
- P2RY10 (P2Y receptor family member 10)
- COPS5 (COP9 signalosome subunit 5)
- FMO3 (flavin containing dimethylaniline monoxygenase 3)
- TPD52L2 (TPD52 like 2)
- CERS2 (ceramide synthase 2)
- STEEP1 (STING1 ER exit protein 1)
- CYCS (cytochrome c, somatic)
- PRMT3 (protein arginine methyltransferase 3)
- TIPARP (TCDD inducible poly(ADP-ribose) polymerase)
- LMBR1L (limb development membrane protein 1 like)
- PMVK (phosphomevalonate kinase)
- SLC35F5 (solute carrier family 35 member F5)
- HGSNAT (heparan-alpha-glucosaminide N-acetyltransferase)
- NDUFA7 (NADH:ubiquinone oxidoreductase subunit A7)
- SLC68A1 (solute carrier family 68 member 1)
- INTS9 (integrator complex subunit 9)
- SDCBP (syndecan binding protein)
- MYBBP1A (MYB binding protein 1a)
- CHEK1 (checkpoint kinase 1)
- GABRE (gamma-aminobutyric acid type A receptor subunit epsilon)
- MEOX1 (mesenchyme homeobox 1)
- GPR183 (G protein-coupled receptor 183)
- PENK (proenkephalin)
- PEX13 (peroxisomal biogenesis factor 13)
- UNG (uracil DNA glycosylase)
- MTX1 (metaxin 1)
- CD5L (CD5 molecule like)

Decreased expression (90):
STUB1, PPP2R5E, ANXA2, FASTKD5, PPIC, KDM3A, RPS5, ERC2, BASP1, SNCA, TCEA2, RFC2, TCTA, MYL11, MYBPC2, SNRNP25, XKR8, CAV3, MTMR14, AP1B1, CKM, ANKRD10, TNNI2, AURKB, TNNC2,
MRPL30, DNAH3, MSRB1, PIH1D1, HRC, MYL1, ACTA1, UBE2G2, EYA4, TNNI1, APOBEC2, LMF2, TUBB4B, GRWD1, TPSG1, RHOT2, MYH8, UQCR10, DRC4, KRTAP5-2, ARMC7, STAC, NEFL, ZNF747, RAB3D,
SLC6A15, KLHL41, LCN2, DYNC2H1, GPC3, CX3CR1, INO80D, MYBPH, DES, CACNG1, QPCT, AVPR1B, REEP1, TNNT1, APOBEC3C, SMPX, EFHC1, ADSL, MYL4, GPR31, MYO1F, MYOD1, MYH3, CASQ2, TAF1,
IFT46, SYT2, MYOZ1, PGM5, GSTCD, CDKN2D, SNTA1, COX6A2, IL17RA, CD302, MB, RNF167, TUG1, OGFRL1, LGI2
